# CRCGN016_MCF10A.WT.HP_24H:L05

Organism: Homo sapiens
Source: Harmonizome dataset Carcinogenome Chemical Perturbation Carcinogenicity Signatures
Set type: small molecule perturbation
Association: gene-small molecule perturbation associations by differential expression of gene following small molecule perturbation
Measurement: gene expression by L1000 assay

hydrazine sulfate 33.27 um perturbation at 24 h in MCF10A.WT.HP (Carcinogenome)

Increased expression (24):
- PNKP (polynucleotide kinase 3'-phosphatase)
- ARID5B (AT-rich interaction domain 5B)
- PRKCH (protein kinase C eta)
- EIF4EBP1 (eukaryotic translation initiation factor 4E binding protein 1)
- NCK2 (NCK adaptor protein 2)
- IKBKB (inhibitor of nuclear factor kappa B kinase subunit beta)
- CEBPD (CCAAT enhancer binding protein delta)
- AGR2 (anterior gradient 2, protein disulphide isomerase family member)
- HBB (hemoglobin subunit beta)
- GOLGA7 (golgin A7)
- TSPAN31 (tetraspanin 31)
- PLTP (phospholipid transfer protein)
- LYN (LYN proto-oncogene, Src family tyrosine kinase)
- AP3M2 (adaptor related protein complex 3 subunit mu 2)
- ABHD11 (abhydrolase domain containing 11)
- GLDC (glycine decarboxylase)
- CD2 (CD2 molecule)
- ERCC2 (ERCC excision repair 2, TFIIH core complex helicase subunit)
- AHCY (adenosylhomocysteinase)
- ATP6V1B2 (ATPase H+ transporting V1 subunit B2)
- LSM1 (LSM1 homolog, mRNA degradation associated)
- NDUFA3 (NADH:ubiquinone oxidoreductase subunit A3)
- PTOV1 (PTOV1 extended AT-hook containing adaptor protein)
- TLCD3A (TLC domain containing 3A)

Decreased expression (31):
- PPP2R5E (protein phosphatase 2 regulatory subunit B'epsilon)
- POLR2I (RNA polymerase II subunit I)
- BASP1 (brain abundant membrane attached signal protein 1)
- KIF20A (kinesin family member 20A)
- CDC45 (cell division cycle 45)
- PSMB8 (proteasome 20S subunit beta 8)
- OXA1L (OXA1L mitochondrial inner membrane insertase)
- SGK1 (serum/glucocorticoid regulated kinase 1)
- PSMB5 (proteasome 20S subunit beta 5)
- TENT4A (terminal nucleotidyltransferase 4A)
- ARID4B (AT-rich interaction domain 4B)
- AURKB (aurora kinase B)
- PSMB9 (proteasome 20S subunit beta 9)
- PSENEN (presenilin enhancer, gamma-secretase subunit)
- WDR62 (WD repeat domain 62)
- SLC5A5 (solute carrier family 5 member 5)
- METTL17 (methyltransferase like 17)
- MXD3 (MAX dimerization protein 3)
- TUBA4B (tubulin alpha 4b)
- USP3 (ubiquitin specific peptidase 3)
- FGF4 (fibroblast growth factor 4)
- GSK3A (glycogen synthase kinase 3 alpha)
- MAP4K4 (mitogen-activated protein kinase kinase kinase kinase 4)
- GABRE (gamma-aminobutyric acid type A receptor subunit epsilon)
- GADD45B (growth arrest and DNA damage inducible beta)
- ETFB (electron transfer flavoprotein subunit beta)
- SHBG (sex hormone binding globulin)
- FKBP4 (FKBP prolyl isomerase 4)
- CNTFR (ciliary neurotrophic factor receptor)
- CPSF7 (cleavage and polyadenylation specific factor 7)
- ADRA2B (adrenoceptor alpha 2B)
